MEF2D KD MOUSE GSE47150 CREEDSID GENE 366 UP
Mus musculus (genes given as human orthologs), ChEA3 benchmark signatures

Content: genes that go up after a single transcription factor is knocked out, knocked down or overexpressed (GEO study)

Genes (281):
ACAT2, ACO2, ACOT7, ACTB, ACTG1, AKR1A1, ALDOC, AMPH, AP2M1, APLP1, APOE, ARPC3, ATP1B1, ATP5F1A, ATP5F1D, ATP5MC3, ATP5MF, ATP5PB, ATP5PD, ATP5PF, ATP6AP1, ATP6AP2, ATP6V0C, ATP6V0D1, ATP6V0E2,
BASP1, BEX1, BEX2, BEX3, BHLHE22, BNIP3, BSG, C1QBP, CALM2, CALR, CCT5, CCT6A, CD24, CD81, CFL1, CHCHD2, CKB, COX4I1, COX5A, COX5B, COX6A1, COX6B1, COX6C, COX7A2, COX8A,
COXFA4, CPE, CRMP1, CST3, CTNNB1, CTXN1, DBI, DNAJA1, DNER, DPYSL2, DSTN, DYNLL1, DYNLL2, EEF1A1, EEF1A2, EEF1B2, EEF1G, EID1, EIF3F, EIF4A1, EIF4A2, EIF5A, ELOB, ENC1, ERO1A,
FABP7, FEZ1, FNBP1L, FTH1, GABARAP, GAP43, GAPDH, GNB2, GNG3, GPM6A, GPM6B, GPX4, H3-3B, HIGD2A, HINT1, HMGN1, HSBP1, HSP90AA1, HSP90AB1, HSPA8, HSPD1, ITM2C, LAPTM4A, LDHA, LDHB,
LY6H, MAP1LC3A, MDH2, MFGE8, MIEN1, MLF2, MORF4L1, MORF4L2, MPC1, MRFAP1, MT1A, MT2A, MT3, MYL6, NACA, NBEA, NCKAP1, NDFIP1, NDRG4, NDUFA1, NDUFA12, NDUFA13, NDUFA3, NDUFA8, NDUFB5,
NDUFC1, NDUFV3, NEDD8, NME1, NME2, NNAT, NPTN, NREP, NSMF, OAZ1, OLFM1, OLIG1, OXCT1, PABPC1, PCNA, PDCD5, PEBP1, PFN2, PGAM1, PGK1, PGRMC1, PIGQ, PKM, POMP, PPIA,
PPIB, PPP2R1A, PRNP, PSAP, PSMA2, PSMA4, PSMB4, PSMB7, PTGES3, PTMA, RAB3A, RBBP7, RHEB, RPL10, RPL10A, RPL11, RPL13, RPL13A, RPL15, RPL18, RPL18A, RPL19, RPL23, RPL23A, RPL24,
RPL26, RPL28, RPL3, RPL32, RPL35, RPL35A, RPL36A, RPL36AL, RPL37A, RPL38, RPL4, RPL41, RPL6, RPL7, RPL7A, RPL8, RPL9, RPLP0, RPLP1, RPLP2, RPS10, RPS11, RPS14, RPS15, RPS15A,
RPS17, RPS2, RPS20, RPS21, RPS23, RPS24, RPS26, RPS27A, RPS28, RPS29, RPS4X, RPS5, RPS7, RPS8, RPSA, RTN1, RTN3, SCG3, SDHB, SELENOW, SERINC1, SERPINE2, SH3BGRL3, SLC25A4, SNAP25,
SNAP47, SNCA, SNRPE, SNURF, SNX17, SNX3, SPARCL1, SRSF5, STMN1, STMN2, STMN3, STMN4, SWI5, SYBU, TBCB, TECR, THY1, TKT, TMA7, TMSB10, TMSB4X, TOMM6, TPI1, TSC22D1, TSPAN13,
TSPAN3, TSPAN7, TSPYL4, TUBA1A, TUBA1B, TUBB2A, TUBB2B, TUBB3, UBA52, UBC, UCHL1, UQCR11, UQCRB, UQCRC1, UQCRC2, UQCRFS1, UQCRH, VCP, VDAC1, VDAC2, VDAC3, VPS28, VSNL1, VTI1B, WASF1,
YWHAB, YWHAE, YWHAH, YWHAQ, YWHAZ, ZBTB18
